Set: CPC002 PC3 24H-baccatin iii-10.0
Species: Homo sapiens
Database: Enrichr library LINCS L1000 Chem Pert
Set type: genes differentially expressed after treatment with a drug or compound
Resource: https://clue.io/

Up-regulated or higher (49):
- AGO2 (argonaute RISC catalytic component 2)
- WASHC3 (WASH complex subunit 3)
- AKR1B1 (aldo-keto reductase family 1 member B)
- SMYD3 (SET and MYND domain containing 3)
- EI24 (EI24 autophagy associated transmembrane protein)
- WNT7A (Wnt family member 7A)
- XK (X-linked Kx blood group antigen, Kell and VPS13A binding protein)
- APOE (apolipoprotein E)
- APBA1 (amyloid beta precursor protein binding family A member 1)
- EPHX2 (epoxide hydrolase 2)
- PAX8 (paired box 8)
- PDE4DIP (phosphodiesterase 4D interacting protein)
- BMP3 (bone morphogenetic protein 3)
- LHX1 (LIM homeobox 1)
- ATXN10 (ataxin 10)
- RASGRF1 (Ras protein specific guanine nucleotide releasing factor 1)
- CASP1 (caspase 1)
- NRF1 (nuclear respiratory factor 1)
- SLC14A2 (solute carrier family 14 member 2)
- ITGA2B (integrin subunit alpha 2b)
- ATF1 (activating transcription factor 1)
- CLDN7 (claudin 7)
- CHD7 (chromodomain helicase DNA binding protein 7)
- OXCT1 (3-oxoacid CoA-transferase 1)
- NR0B1 (nuclear receptor subfamily 0 group B member 1)
- ARHGEF6 (Rac/Cdc42 guanine nucleotide exchange factor 6)
- KIF5B (kinesin family member 5B)
- EMC7 (ER membrane protein complex subunit 7)
- BCR (BCR activator of RhoGEF and GTPase)
- CORIN (corin, serine peptidase)
- CLDN15 (claudin 15)
- CYP51A1 (cytochrome P450 family 51 subfamily A member 1)
- HNRNPH3 (heterogeneous nuclear ribonucleoprotein H3)
- EDEM3 (ER degradation enhancing alpha-mannosidase like protein 3)
- SGF29 (SAGA complex associated factor 29)
- INTS9 (integrator complex subunit 9)
- CEP72 (centrosomal protein 72)
- TRAPPC3 (trafficking protein particle complex subunit 3)
- EPOR (erythropoietin receptor)
- BMP10 (bone morphogenetic protein 10)
- SMNDC1 (survival motor neuron domain containing 1)
- PNP (purine nucleoside phosphorylase)
- WSB2 (WD repeat and SOCS box containing 2)
- ADRB3 (adrenoceptor beta 3)
- DMWD (DM1 locus, WD repeat containing)
- PHKB (phosphorylase kinase regulatory subunit beta)
- LDB3 (LIM domain binding 3)
- DYRK2 (dual specificity tyrosine phosphorylation regulated kinase 2)
- ERG (ETS transcription factor ERG)

Down-regulated or lower (6):
- TM9SF3 (transmembrane 9 superfamily member 3)
- CLCN7 (Cl-/H+ antiporter 7)
- MYL9 (myosin light chain 9)
- CES3 (carboxylesterase 3)
- LSR (lipolysis stimulated lipoprotein receptor)
- DUSP3 (dual specificity phosphatase 3)
